# Triacetin-1200 mg/kg in CMC-Rat-Liver-5d

Organism: Rattus norvegicus
Source: Enrichr library DrugMatrix
Set type: genes differentially expressed in rat or human cells and tissues after a compound
Resource: https://ntp.niehs.nih.gov/drugmatrix/

Up-regulated or higher (317):
A2m, Aadac, Aadat, Abcb11, Abhd2, Acaa2, Acad8, Acadl, Acox2, Acsl1, Acsl3, Acss2, Adi1, Adtrp, Auh, Akap4, Akr1c14, Akt2, Aldh6a1, Amacr, Ankrd13c, Apcs, Apoa2, Apoe, Arf4,
Arf5, Arl8b, Asgr1, Asgr2, Atf3, Atp5f1c, Atp5f1d, Atp5mc1, Atp5mc2, Atp5mf, Atp5pb, Avpr1a, Azgp1, Bcas2, Bet1, Bsg, Btf3, Btg2, C3, C4bpa, C4bpb, C5h1orf174, C5h1orf210, C5l1, C9h2orf69,
Canx, Cavin3, Cbr4, Ccl2, Cd63, Cdc50a, Cdh1, Cdo1, Cebpa, Cela1, Ces1c, Cfap20, Cfi, Chka, Chpt1, Churc1, Cib1, Clta, Cmbl, Cmpk1, Comt, Copb2, Cops9, Cpeb4, Crot,
Csnk1d, Cstb, Cth, Cxcl1, Cyb5a, Cycs, Cyp1a2, Cyp2a2, Cyp2c11, Cyp2c22, Cyp2c6, Cyp2e1, Cyp3a23-3a1, Ddx50, Decr1, Dhtkd1, Dnaja2, Dpyd, Dstn, Ebpl, Emc3, Ephx1, Ergic1, Erlin1, Ethe1,
Fabp1, Fabp7, Fetub, Fgb, Fgf9, Fkbp1a, Fndc3a, Fzd5, G3bp2, Gadd45a, Gamt, Gch1, Gck, Gckr, Gclm, Gdi2, Gjb1, Gk, Gnpnat1, Gsta2, Gstm1, Gsta3, Hacd2, Hebp1, Hhex, Higd2a,
Hikeshi, Hmgcr, Hnrnpm, Hp, Hprt1, Hrg, Hsd17b10, Hsd17b2, Hspa13, Hspa5, Hspb8, Hspe1, Icam1, Idi1, Il1rap, Itih3, Ivd, Khk, Lamp2, Lamtor2, Laptm4b, Lcat, Ldhal1, Lipc, Lrp11,
Lsr, Lurap1l, Lypla1, Lyplal1, Lyz2, Mal2, Man1a1, Manba, Maob, Map4k3, Mbl1, Mgat1, Mgmt, Mgst1, Mrfap1, Mrpl32, Mrpl53, Mrpl9, Mrps23, Mrps33, Mrps7, Mst1, Mtch2, Myh9, Naxd,
Ndfip1, Ndufa10l1, Ndufa5, Ndufb11, Ndufb8, Ndufs2, Nek7, Nfe2l2, Nipsnap1, Nipsnap3a, Nit2, Nme2, Nnt, Nr1h4, Nrep, Nubp1, Nudt4, Otc, Pabir1, Pbld1, Pcbp1, Pdcd6, Pdcd6ip, Pdia3, Pdia4,
Pdia5, Pdk1, Pecr, Pfdn5, Pgrmc1, Phb2, Plg, Pnrc1, Popdc2, Ppp1r3c, Prdx1, Prdx4, Prelid1, Prkd3, Psma1, Psma6, Psmb4, Psme1, Psme2, Rab11a, Rab5if, Ran, Rcl1, Retreg1, RGD1309362,
RGD1564906, RGD1565157, RGD1565889, Rida, Rnf128, Rnf130, Rnf139, Rnls, Rpl10, Rpl23, Rpl39, Rpl6, Rps10, Rps17, Rps20, Rps5, Rps7-ps20, Rps8, Rpsa, S100a16, Sar1b, Sc5d, Sccpdh, Scp2, Sdf2l1,
Sdhd, Sds, Sec11a, Sec11c, Sec23b, Selenof, Selenow, Sephs2, Serp1, Serpina10, Serpina3m, Sigmar1, Skic8, Slc22a1, Smim14, Snw1, Spp2, Sqor, Srd5a1, Srsf11, Ssr3, Ssx2ip, Stmp1, Sub1, SULT1C1,
Sult1c2a, Sult1e1, Sult2a1, Tars1, Tbca, Tceal8, Tfam, Timm10, Timm23, Tm4sf4, Tmbim6, Tmed2, Tmem11, Tmem205, Tnfrsf12a, Tpt1, Trir, Tspan12, Txn1, Ube2b, Ube2g2, Ubl3, Ugdh, Ugp2, Ugt2b15,
Upb1, Uqcrc2, Use1, Vdac3, Vegfa, Vkorc1, Vmp1, Vps29, Ybx3, Yipf5, Zc3h15-ps3, Zfand6, Zfp189, Zfp36l1, Zfp638, Zfyve21

Down-regulated or lower (283):
Gnb1, C1h19orf12, C13h1orf115, Son, Bckdhb, Pgap6, Tln2, Hbs1l, Serping1, Eef1b2, Nptxr, Amfr, Mgat3, Cops4, Stat3, Cd74, Nr1h3, Cxcl12, Sumo3, Fh, Xpc, C1qc, Stmn1, Ces1e, Acox1,
Copz1, Smpd1, Smad5, Abhd14b, Hsd17b6, Akr1a1, Cyp51, Hectd1, Larp4b, Slc22a18, HSD3B, Vtn, Cpn1, Eif5, Pole4, Gnmt, Fyttd1, Tln1, Mrpl18, Hadhb, Prdx2, Pttg1ip, St3gal6, Tcp1, Prph,
Chst10, Tmem14c, Asic3, Gda, Mtarc1, P4hb, Puf60, Rpl32, Mrps12, Glod5, Fads1, Adora3, Adipor2, Enpp2, Samm50, Lamp1, Uqcrh, Rpl29, Erp29, Ptpn11, Osgin1, Grhpr, Slco2b1, Tubb4b, Col18a1,
C1qa, Alb, Sdhb, Atp1b1, Nlgn2, LOC120101643, Mmp2, Mtarc2, Nsun2, Lman1, Serpini2, Retsat, Clk4, Dio1, Hnrnpk, Acsl4, C9, Apoo, Tacr1, Hmga2, Gspt1, Fcf1, Rps15, Tmem176a, Wdr83os,
Atp5mc3, Pemt, Dnase1l3, Ssna1, Slc25a30, Atp5po, Pgam1, Mif, Cp, Cpt1a, Map2k5, Slc22a7, Rps6, Jchain, Eif3h, Tspan31, Isca2, Nsdhl, Abi1, Psmb3, Selenop, Plpp3, Slc25a10, Rarres2, Slc39a4,
Acadm, Rbp1, Septin9, Sf3b2, Mpc1, Plbd2, Ndufa3, F10, Dgat2, Mrps5, Stk10, CES5, G6pc1, Itih4, Ndufb10, F5, Atp2b1, Npc2, Sult1a1, Hadh, Ca3, Ip6k1, Baat, Hibadh, Psma2,
Ube2l6, Stat2, Gys2, Rps11, Orm1, Hmgcs1, Wbp1l, Diaph1, Akr7a3, Tsc22d1, Pgk1, Mogs, Cdh17, Mrpl28, Slc38a3, Fcgrt, G0s2, Crat, Fcna, Mgat4b, Prodh1, Rpl10a, Apoc1, Bola1, Prodh2,
Cyp3a18, Fasn, Ndufb7, Inhbe, Cyp2f4, Hspa8, Abcf1, Gars1, Csde1, Tmem97, Pah, Pmvk, Hao2, Capn15, Cxcl9, Mrps16, Polr2i, Ubl4a, Furin, Acly, Gc, Slc6a12, Flna, Ehhadh, Gstt3,
Pmpca, Glyatl2, Atp5f1a, Sts, Psmd2, Rps3a, LOC100125365, Ibsp, LOC679725, Clu, Sod1, Depp1, Rps19, Os9, Ubqln1, Acp2, Abhd8, Etfb, Srsf5, Msrb1, Msl2, Stard10, Oas1k, Hsd3b7, Anpep,
Haao, Sert1, Napa, Acadvl, Vdac2, Rpl12, Ghdc, Cyp7a1, Cdv3l1, Tsku, Ppp4r3a, Shmt2, Tor1aip1, Gbe1, Timm13, Fbxo7, Tmem150a, Cxxc5, Dnajc15, Tmed10, Cul3, Insig2, Creg1, Stt3b, Tle5,
Eif3g, Arg1, Apoa1, Urah, Esd, Nedd8, Pigr, Pnpla2, Akr1d1, Ahcy, Tst, Urod, RGD1561181, Pts, Fth1, Cisd3, Ebp, Alad, Reep6, Wfdc2, Pccb, Pitpnb, Aldh3a2, Sptbn1, Acaa1b,
Plcg1, Pon1, Tmem256, Slc17a5, Sparc, Tubb5, Phlda3, Adh1c
